TCIRG1
Homo sapiens, CM4AI KOLF21J CRISPRi Gene Perturbation Atlas, Harmonizome

Up-regulated genes (259):
OIT3, LY6G6C, CATSPERB, BBS5, PSMD8, UGGT1, DNAH12, C2orf78, LEF1, MS4A3, SAFB2, GPR101, CYP11A1, TPTE, PLA2G4B, PROM1, TGM4, DDI1, ARHGAP9, RHOC, MOBP, CPHXL, ITGB3, NPIPB8, JAML,
GUCA1C, MIGA2, SLC46A3, FAM181B, OXCT2, IFIT1B, C6orf118, RHCG, FAM78A, NUDT4B, MAK, PPP3R1, MYO1G, PLEKHA2, SRPK3, FKBP14, SLC22A24, CSMD3, DND1, TREM2, ICAM2, TAS2R19, TRIM13, LAMB4, TIAM1,
TEKT5, CATIP, ZBED6, OR9Q1, CDCA4, SPDYE6, HLA-G, TMCO2, ALLC, C22orf42, EAF1, PGM5, CD300LG, ARNT, NCAPH, ASIC4, OR2AT4, SULT2A1, TSPAN32, BTBD16, KCNJ2, SLC9C2, GPR82, DLK2, GAD1,
ERLN, CCR8, TAS1R1, MNX1, FMR1NB, INSIG1, NEURL1B, MFSD6L, UBAC1, DNAH8, ECE2, APOBEC1, SMIM10L2A, FGF7, MAEL, ITLN1, ZNF593OS, PXT1, MBD3L5, GABRR3, SPHKAP, GYPB, FCMR, CSTL1, ADAM29,
CST11, MISP, GNG8, CD248, KCNH3, ZNF98, MSX1, KRTAP5-2, TP53BP2, OR5A1, MTAP, CLRN2, CNGB1, ARMS2, RTN1, FEM1B, NEUROD1, UGT2A1, FKBP6, ASCL5, HES7, TEX12, KANSL2, PVRIG, SPRR2F,
LSM12, SSC4D, SCN10A, RGPD4, PAX2, TRIM55, ITGB7, MMD2, TRAM1, SLC31A2, HKDC1, CFI, OR10AG1, RBBP8, RCL1, MAGEB17, TIMD4, UMOD, OR52N4, SMCO3, ZBTB16, WFDC8, CEMIP2, PRR23A, TENM4,
ACLY, CHI3L2, ANXA10, ENTPD1, TBX18, PTGDR, G6PC1, DNALI1, ADRA1B, FABP12, KIAA1549L, TNFRSF14, NPIPA3, PRAP1, CRX, PRKCZ, SLC23A3, SELPLG, MMP10, SLC6A15, PTPN22, ICAM4, SRD5A2, ZACN, PCDHA3,
CEMP1, PDE6C, OLFML3, STMN4, SULT6B1, OR52E5, CCDC177, MAGED4, SLC17A3, HMOX2, GOLGA6L7, MUC22, FAM167A, MANSC4, MYOM3, TBX1, ADRM1, H2BK1, ERMN, ZNF132, NUTM2B, DCAF12L2, CD28, TRPM2, BTNL8,
CLIP3, NLRP6, ZNF671, ATOH1, NAAA, AHSG, SYCP2, TREX2, GCSAML, SAV1, FAM53B, IMPG1, IBSP, STAP1, BPIFC, ATOH7, GGTA1, HTR4, SLC5A7, GATA3, COQ7, CLCA4, HS6ST2, NUGGC, PLEKHM1,
CHST1, ERICH3, B4GALNT2, FIBIN, GOLGA6L10, DLK1, GJA3, EVPL, PLA1A, LIPC, PAX5, EXOC1L, OR10Z1, ALDH1A2, CCDC87, PLAAT2, LENG8, IL22RA1, PEX6, HTR6, PCDHGB4, CUTA, RNF224, PPIP5K2, HLA-DQA1,
LZIC, KLHL17, PTGIS, WIPF3, GMNC, KRT17, TCERG1L, GPR26, PKD2L1
